# AA-22-UI44_1uM (part 2 of 2)

Organism: Homo sapiens
Source: Harmonizome dataset NIBR DRUG-seq U2OS MoA Box Gene Expression Profiles
Set type: drug perturbation
Association: gene-drug perturbation associations by differential expression of gene following drug perturbation
Measurement: gene expression by RNA-seq

Dose=1uM, (E)-N-Hydroxy-3-(4-{[2-(1H-indol-3-yl)-ethylamino]-methyl}-phenyl)-acrylamide, HDAC inhibitor targeting HDAC9, HDAC6, HDAC5, HDAC7, HDAC8, HDAC11, HDAC10 (Novartis, 9880847)

Decreased expression, continued:
RXYLT1, PTPMT1, TRPM2, FOXF2, SYDE1, SCHIP1, HINT1, PTGFRN, FOXS1, NFIB, SMIM44, MCM6, ANAPC7, ALDH18A1, DMAC1, EPB41L2, MORF4L1, LIMS1, KNSTRN, CCT5, EIF2AK4, NUDT15, ARLN, NFYC, ITGAE,
PBK, PON2, GNG5, DNAJC5, BOD1, SET, SSRP1, F2R, NDUFS3, MARCKSL1, MAPK1IP1L, PFN2, DNMT1, PNMA6A, MLLT11, HNRNPH3, STOML2, LRRN1, ZDHHC2, IFITM2, CDKN2C, CDK14, VDAC1, SELENOH, GLS2,
MAGEC1, JPT2, TMPO, ANLN, RBMX, EIF6, USP22, SPATS2, MID1IP1, HAX1, NELFCD, MBOAT7, CTPS1, TPX2, TMPRSS4, CBX1, SMAD3, SLC39A11, ZNF32, CXCL14, EPS8L2, GAR1, ZNF655, LTBR, HSPE1,
SZRD1, TPM4, FIBCD1, RNPEP, SYNJ2BP-COX16, SP100, MTHFD2, KIF23, RRAS2, CPNE2, DYSF, CENPA, CBX3, RPL22L1, TLE5, DHRS4, COX8A, UNC13D, KCTD14, NCOR2, DUT, NOL3, PMEPA1, GPC1, DCTN2,
WBP11, KIF4A, SH3GLB1, TCF12, TMED4, MAGEA4, TMEM98, ADD1, CMAS, MED28, PYCR1, IFITM3, MRPS16, USP24, MTLN, PSMC3, PLEKHJ1, MTHFD1, REEP3, NONO, CFH, DBN1, YDJC, MYL2, SEPTIN9,
NBDY, QKI, C22orf39, BABAM2, ASXL1, MRFAP1, HSP90AB1, KIF20A, CC2D2A, PLAC8, STRN4, EPDR1, RFLNB, B4GALT2, TTF2, C1orf216, PHF5A, CDK6, POLA2, SMAGP, TACC3, ATF7IP, SEPTIN8, PKN1, PSMB6,
MCM7, RAD23A, LRRC41, CDH2, TMEM45A, GPC6, LSM4, NDUFS2, HSPD1, PAPSS2, KCNH8, CHD3, SAMD1, PRR5L, GPATCH4, MINDY4, SDC2, FLRT2, IGFBP7, TRIOBP, ATP5MC1, MGME1, VBP1, ABHD4, TSPAN6,
LSM5, C4orf46, C1orf122, TSPAN31, TMED1, MED24, CMSS1, CAMK2N1, PPP4C, DDX60L, PRC1, NASP, AKIP1, HOXC11, SFXN1, NUDT8, KTN1, PLP2, VPS72, APOBEC3C, USP1, TMBIM1, EFEMP1, PLS3, CISD2,
SGCB, HRCT1, FLII, LRRC37B, PRKRA, PPM1M, COX20, SNX12, REPIN1, COPZ1, SNX7, TNNT2, UBE2D3, SMARCD1, BAZ1B, UGP2, PTRHD1, OIP5, MESD, SORBS3, ZNF185, PPP1R14B, LIF, MAGED4B, PRAME,
CCNG1, TRIM5, C5orf46, TLCD3A, ESPL1, SRMS, ID3, ADGRG1, NUP62, RHOBTB1, C12orf57, PSMA1, YAP1, DNAJC15, WTAP, TCEAL4, HOMER3, CNBP, RBX1, MSL1, NT5C, METTL9, HNRNPA0, PLPP4, MSI2,
RRP36, ZNF428, NOB1, SDHAF2, TIMM13, IGF1R, ADNP, PLXNB1, MED6, HNRNPA3, MAP3K20, ATP5PB, STEAP3, IQSEC2, AOX1, ISCU, ACAA2, JDP2, PYM1, GSTK1, RCOR3, MYH9, GLI2, SYTL1, SHCBP1,
HMGB3, DNAJC8, ANXA3, GNPAT, TRPC4AP, LARP1, ARF5, PRNP, MRPL49, NME4, PPP1R13L, RAB8A, NDUFB2, PDCD2, ZMYM3, AEBP1, RNF5, RUSC1, CCDC9B, ERBIN, RPN1, FAM171A1, LYRM4, HOXC6, ZNF395,
ECH1, MYRF, ATRAID, FXYD6-FXYD2, ID1, STARD8, IFRD2, NME6, ERBB2, ADGRE5, ZC3H7B, TYW3, XRCC5, ADAR, PHPT1, NOP10, MKI67, VRK2, GPR176, TOMM22, PCNP, DGUOK, SDR39U1, EEF1A2, ATG5,
FADS2, TRO, BMP5, ORAI2, SMURF2, ARL8A, POLE4, CHORDC1, IMMT, SRP9, FAM219B, TRIO, CLNS1A, TMEM109, HIRIP3, CUL7, GTF3A, KHDRBS1, NUF2, KATNAL1, MAP4, OST4, AJUBA, OGFRL1, UBE2R2,
LAPTM4B, NREP, NF2, BMP4, MGAT4B, AIFM2, RAB43, TSEN15, MMP24, CNPY3, PCBP4, RNASEH1, WLS, LMNB2, SHMT2, SND1, GINS1, APOBEC3B, PTBP3, ST20-MTHFS, PPIL1, PHF10, UNG, SRPX, DTX3,
TCF25, DYNLT1, ALDH16A1, UNKL, UBE2L3, WDR82, AMOTL1, TMX2, RBM10, ZWINT, ZCCHC3, MAP4K4, DMAC2, MDFI, IDS, WDR1, SPAG7, NEK7, TGFBRAP1, TAFA5, TRIP12, TNS3, GNL3L, CHCHD1, TMSB15B,
CCNB1, LASP1, DCBLD2, CRABP2, PLCE1, TACR1, TNRC18, NCKAP1, AKR1B1, PPIC, EIF2S2, OSBPL10, OLA1, NADK, LANCL1, GCN1, WSB2, TMEM200C, RBMS2, IAH1, CDCA8, SNX24, CTNNAL1, TAF11, COPS6,
CKAP2L, COMMD2, NIPSNAP2, MAGEA1, DNAJC25-GNG10, LMAN2, TUBGCP3, MDFIC, FZD2, PTPN9, EBPL, KRT8, HNRNPF, SFPQ, FGF1, NOTCH3, DEPDC1B, C12orf75, MRGBP, CHURC1-FNTB, PARVB, EMB, TEAD2, ANP32E, KIAA0232,
ARPC2, P3H3, PRDX3, LDHB, RIMKLB, ARL6IP5, SH3BGRL, CDCA4, SOAT2, P3H4, PTPN18, KIF2C, SDK1, DLG5, CDCA5, POLE3, CAPNS1, SRP14, STRA6, CYBRD1, SERF1A, COPZ2, PHGDH, UQCR10, MOB1A,
SYNCRIP, PARD3, SF3B3, ATXN10, TENM3, CENPV, GPX1, MRPL48, RCC1, THAP12, LTBP3, SLTM, ZBED1, EID1, SNRPG, ANXA4, MCRS1, CAPZA1, C11orf58, CISD3, LY6K, SYNGR3, PHLDB1, DESI2, CCT3,
OXCT1, ABHD14B, CSTF3, EWSR1, TNS1, SSH3, HPS4, CUL4A, ELAVL1, CEP78, NFKB1, HBP1, DZIP1, CHST14, SRSF3, MAP3K7CL, FXN, SRSF7, RAB23, MYL6, ANAPC15, MFAP5, GSDME, ZNF326, SRSF1,
TPD52L1, SOX12, PTPRF, PRRX2, UBAP2L, ZC3H11A, MRPL33, ACOD1, SUV39H1, PRRC2B, MRTO4, DNPEP, GLI3, PDCD5, PTPN14, FANCG, RBM12, RPLP0, KDELR1, ZFHX3, TENM2, DMAC2L, TMEM268, FOXP1, SUMO4,
NCAPD2, RIPOR1, APOLD1, ZRANB2, DAB2, ZNF219, NME1-NME2, DUSP11, RNF135, SEC23A, TMED10, RNF115, POLR1B, HMGN4, CEBPG, PIGT, CMTM7, ECHDC1, P4HTM, POTEF, IDH3B, SEPTIN11, RAD23B, INKA2, CTDSP1,
HUWE1, LAMA5, VCP, VPS4A, COA4, EPC1, HOXC9, TRIM56, RPS23, KLHL5, JRK, TNNT1, STMP1, SPRYD4, PIGW, XPC, UBE2V1, VIRMA, CUL1, PCBD2, FADD, RBMS1, P4HA2, EPB41L3, RCC2,
IGFBP5, DHRS11, TLR4, TGM2, RPP25L, MOB3B, FANCD2, FRMD5, SLC25A24, U2AF2, UCP2, RUNX2, CDC42, NR2C2, PRR11, HSPBP1, DKC1, AP3M1, ST6GALNAC5, RCCD1, PSMG2, RHBDD3, ARPC3, SUCLG2, MAPK12,
RIN3, WNT11, LOX, OSBPL5, ABLIM1, INPP4B, HAUS4, PAGE2B, PLK1, KIF5B, HOXA10, ATP5MF, DYNLL1, LINC02762, AP1S1, ALPK2, ZMAT2, RAD21, RAB27A, NCK2, LANCL2, DHRS4L2, FBXO7, PRDM11, MRPL20,
CZIB, DTD1, CYTL1, NUTF2, SLC7A11, PDSS1, ENO1, IPO5, ALDH9A1, DDTL, PARP1, EIF2B5, WNT5B, CCT7, STAT6, PLAGL1, MRPS21, PAICS, DOCK2, GABARAP, SSH1, ABCE1, SDHD, WDR18, HNRNPR,
BMP1, FUNDC2, GLO1, UQCRB, C1QTNF2, MGST1, BANF1, GSTM4, PDPN, SACK1H, MSMO1, CENPH, TOR1A, MN1, SPTB, ZNF689, TMEM37, TMEM223, CACNB3, RBMS3, SLC29A1, ARHGEF17, COL8A1, TEAD1, RAI14,
RAB33B, AGO2, SMG5, MYEOV, DPY19L1, CD99, STARD13, KANK1, INTS10, EHD2, HNRNPA1, AKT3, SLC43A3, FN1, MMP14, IL31RA, PEMT, FXYD5, MBNL1, INPPL1, STRIP1, NDUFC1, DCPS, AP2B1, NPC2,
MRPL15, PSMD14, LIMK2, DPYSL3, PRMT2, HOXB7, CENPL, ADORA2B, RBBP8, RBFA, MAGEA11, ARPC5, NTAN1, LYN, CREB3L1, ANXA7, PSMD8, CTSZ, PCCB, WFDC3, TBC1D9B, DNAJB12, LRP10, CAVIN1, RBPMS2,
CCT4, TIA1, BEND7, CPA5, MANBA, SMPDL3B, ANXA11, PRKDC, DERL2, INTS9, WNT6, ZNF358, AHNAK2, RAPGEF2, RABL6, SPC24, NUDT19, NOL4L, PPIH, PKN3, CCL26, BNC2, MXD3, ILDR2, PGAM4,
CDH13, RAB31, DDX1, MZT2A, BRD8, PCBP2, SESN1, EDARADD, G6PC3, KLHL2, SLC25A13, PBRM1, NR2F2, CCDC97, TAPBP, MSL3, PKP4, PITX1, PARP2, SELENOF, HNRNPU, CUEDC2, DARS2, SNX3, DEPDC1,
PCIF1, SMCO4, DPH5, CDC42BPA, SHOC1, TMEM126A, TMED9, ASPM, TAGLN2, RNF220, ALKBH3, PPIF, PNPO, DLGAP5, HNRNPH2, PLXNB2, UBE2Q2, MICAL2, ADSL, NDN, GID8, SSU72, AK4, USP13, DMKN,
TRIAP1, UTP20, ARPP19, KCNIP3, COA6, MANBAL, LDLRAD4, LSM14A, CLCF1, SNX6, ADCY8, SMAD1, SETD7, ARHGEF11, HIF1A, ERLEC1, SERPING1, SIRPA, JPH3, DUSP16, ATP5F1E, NDC80, GSTZ1, CNPY4, SSC4D,
GSTO2, EID2, SLC39A1, MCMBP, AFG3L2, NUP107, ARID1B, TIMM23, PBDC1, SMC4, NDUFAB1, SDF4, ARMCX2, CCT6A, ARMC6, FAM114A1, YEATS2, GAREM2, KIFC3, MEMO1, ZNF404, MYCBP2, CXXC5, HDAC2, HMMR,
VSTM1, NNT, PHAX, FAM20B, LBX2, THOC7, C19orf33, TRIR, GNB5, SPTBN1, WDR6, RBM39, TMSB15C, NAE1, PRKD1, COMTD1, SEPTIN7, STAU2, GABPB1, SLC35F2, TSPYL5, LSP1, SRSF9, TOE1, PRCP,
MRPS11, KCNK1, DHX38, NIN, FTSJ1, OSMR, TBKBP1, TCF7L1, OLFML3, JADE2, KIF15, ACBD6, WDR77, AKT2, COPA, HNMT, ACTR1A, STAMBP, HACD3, MBLAC1, HP1BP3, SGPL1, PHLDB2, FKBP1A, OCIAD2,
SUPT16H, EGFLAM, POLR1A, VAMP5, ARL2BP, BCLAF1, PDCD7, WDR13, FBXL3, CASP6, TRIP13, NR2F6, PABPC1, ZBED5, MRC2, RHEB, KRT10, DUSP3, RBM8A, C5orf15, AHSA1, GBE1, B2M, GINS3, GXYLT2,
MAEA, CRLS1, WASHC2A, NINL, RAD51D, GPR87, IL7R, CTBP2, HJURP, TAF9B, SVBP, PKIG, TRIM47, TREX1, CTNNA1, ANKRD11, ST3GAL2, LMO4, CCDC152, RIC8A, CDK5RAP2, TCERG1, SLC9D1, CKAP5, SYCP2,
PSRC1, HACD1, CNOT9, MYD88, SIVA1, PPRC1, TMCO4, GATB, CLMB, TAF1D, ARHGEF25, CKAP2, EMC1, CCNY, TAB2, ABCB7, UXT, FGF13, CCNI, TBK1, MORF4L2, ITM2C, PSAT1, FIGN, SP3,
COL4A1, TMEM69, ADH5, CTDNEP1, MPDU1, MANEAL, SF3A3, LRRC57, PLEKHG3, SYCE1L, RAB3GAP1, LAMC2, MCCC2, TIAL1, TRA2A, SENP6, GLIS2, MMP23B, FKBP3, IKBKE, SHISA9, PLAC9, PIANP, FBXO22, ARF3,
MAN2A1, PARP14, MLLT6, TMEM101, COL12A1, SEC14L2, MAPRE1, PPP2R1A, NEDD4, SRP72, ZFYVE26, ORC6, NOL12, ACTR2, CDKAL1, GPNMB, NTPCR, PRPF40A, ACO1, ATXN7L3B, TRAF3, CLCC1, KIF11, LZTS2, HDHD2,
MED16, DSN1, RPN2, GTF2IRD2B, MRPL30, SIPA1L1, SNUPN, TLK2, MYBL2, TMEM230, SRF, USF2, KLHL23, TMEM97, ZYX, BORA, GJD3, TMEM250, TMEM39B, SMAD5, ORAI3, TACO1, PANK4, CREBBP, BCAR1,
TBL1XR1, GNG12, ALDH1L1, RANGRF, INTS14, DHRS7, CNOT1, SVIP, TNIP1, LIMCH1, VPS52, GPN1, IPO9, DNAJC19, VAPA, ZC3HC1, ALPL, HUNK, PHACTR2, MZT1, ITGAV, TMEM222, DENND5A, MAP7D3, ZNF827,
ITM2B, UNK, THG1L, XRN2, USP21, BTBD10, SEM1, IGFBP4, INHBA, SOAT1, UBE2Q1, CBFB, TM4SF1, MBD5, NACA, RAB2A, KIRREL1, IWS1, MED10, NPRL3, CSK, IPO11, SART3, PDAP1, ACOT9,
SLC6A9, PRICKLE1, TIMELESS, NR3C1, TP73, DHX35, ZNF189, WNT10A, PHF14, MMAB, MXRA8, DCTN6, TSR2, VPS36, LRRN2, NRIP1, LRR1, PKN2, CLTC, SF3A1, OCIAD1, ZFHX4, DHX40, VPS54, TLK1,
ASAP1, ST13, NUFIP2, DHX9, KIF13A, WNT5A, DNAJC10, SNRPE, TIMM21, MFAP3L, RPS6KA3, DIS3L, FGF21, ALPP, SKA1, DCUN1D1, C1orf21, KCMF1, PDGFC, MTG1, TP53, SHROOM3, ARHGAP21, TMEM255A, ASPH,
LITAF, PTS, TBCD, SNAPC5, COPS5, TMA7, BORCS7, MPRIP, MED12, CSNK1G3, BCAP29, FPGS, POFUT4, PHYKPL, UBQLN2, SYTL3, SFXN5, ENSA, PIGO, HSPA8, ZMYND8, OSTC, CDC25A, MUC12, URM1,
NEXN, SLC25A15, RNPS1, ZNF148, UHRF2, PTPRM, DUS2, CDC42EP1, MTFP1, ALG14, NPPB, CDV3, CDC42EP3, CSTF1, MLPH, ABCC3, ZFP64, FBLN1, PPIA, LRRC42, SLC25A26, NUP155, CCNA2, MAP4K5, INPP5D,
LSM14B, FAXC, SMAD7, PPP4R1, NCOA7, CUX1, ARF1, CUTA, IL10RB, TMEM94, ERCC6L, SH3KBP1, PTPN21, GPRASP2, LRP12, DDX3X, EXOSC10, METTL4, PBX3, ARHGAP10, AVEN, SLC25A37, PLPP3, C1D, MRPL14,
MGAT5B, ABCC4, FCMR, NCAPH, BCL11B, RTN4RL2, PPIL3, FBXO9, PLEKHA2, LZIC, PTPRA, NUAK1, SNX9, SENP3, ATRX, UCKL1, AP5M1, DPY30, PIAS3, TRAF3IP2, APEX2, ZHX2, SPC25, SMARCA5, DHX15,
RIN2, WWC3, TMEM106B, PAFAH1B1, ZNF22, CRMP1, ABCF2, PIGC, BNIP3L, SMIM19, MCUB, SP140L, CTBP1, EPS15, CENPO, C5orf24, MTREX, TOR3A, MMS22L, RARRES2, FBLIM1, COMMD1, ARFGAP3, NDUFS6, WAC,
RND3, TIMM9, DIPK1B, BTF3L4, LRIG3, ZNF507, CDC123, SFMBT1, ANKRD44, PLOD3, MSN, MCC, CA12, HSPA9, C6orf15, ZC3H15, PSMA4, IPO4, MTUS1, FAM20C, DNAJA1, CDK1, METTL1, ZNF639, DNAJC13,
ANKRD52, MRPL35, OVCA2, DAXX, CCDC25, MTPN, CCDC12, BCL2L1, DDX51, SCAF1, DNAJC11, SERBP1, ERO1A, SGCE, RBBP7, NSUN4, PCK2, MRPL3, NEK2, MRPL34, GSG1, CIRBP, ATPAF1, PPP2CA, MYO19,
GCC1, TM7SF3, RABL3, PPP4R3A, GALNT14, SDHC, TADA1, CANX, FNDC3B, SPINDOC, P3H2, CCDC34, PARD6G, PTGES3, COPRS, PPP1R11, GYG1, ERLIN1, CHST3, FECH, SRSF8, UBE2J1, CCDC74B, NIPSNAP3A, KPNA2,
GP6, WDHD1, SMIM7, IMPDH1, CPLANE1, RNF150, EIF5AL1, KRT7, PPM1A, HLA-C, BCL11A, PRPF19, STK25, NADK2, GINS2, BLOC1S6, KPNA3, DENR, SNX2, DAAM2, TP53BP2, PYURF, PDGFA, DUSP22, DYM,
ANO6, WBP1L, AZIN2, ANXA6, C1QTNF6, PDCD6IP, CDKN1B, ZNF609, DCBLD1, EXOSC6, ETAA1, CAMK2D, ERAL1, SRSF4, PDIA3, XBP1, RXRA, HYLS1, ENC1, HACD2, COQ9, HSPB2, TNIP2, PFKM, SENP1,
NETO1, RPS6KA4, TSPAN4, PRICKLE2, GMEB2, DPAGT1, PPCDC, PRMT6, YWHAH, ADRA2C, MED30, POC1A, ZNF207, UQCRFS1, SNRPA, NDUFA10, REST, STIL, CNOT7, SMAD4, SMARCA4, RBBP4, DEGS1, CSTF2T, MLH1,
NANOS3, NPFFR2, TMA16, PDIA4, ZBED3, ERVMER34-1, PAPSS1, FNTA, DZIP3, KLC4, DPEP3, PIF1, B4GALNT1, CHCHD3, SEC14L3, VGLL4, SLC6A16, THOP1, PFKL, KIF16B, GAS6, ZNF346, HMGN3, MB21D2, AP2M1,
PSPC1, PRIMPOL, PLEKHO1, ZSCAN29, APOL1, PLCB2, ADAM12, RAP1GDS1, RASGRF1, SPPL3, PGK1, CHIC1, FKBP1C, WARS2, CIZ1, BZW2, ARHGEF1, PGM5, FZD6, CUL4B, RFTN1, WWC2, POLR2M, KCNK6, DIMT1,
ADGRL1, MCUR1, NACA2, HMGA2, TMEM14C, TOMM5, PSMB2, TMEM271, PARP12, ENOSF1, ADGRL2, SNCG, PGAM5, CENPK, TRIM37, FBN2, MAB21L4, RAVER2, CEP170, FBXW2, SPACA6, SLC35A4, WWC1, CFAP58, SGO1,
NEMP2, UPF2, CFLAR, CMTM8, CASP8, TLNRD1, CYB5B, GPR39, ANO8, TGFBR2, RTL8B, ERCC6L2, FDPS, SOCS6, ANKRD40, RTN1, YY1, UBA5, LEPROT, TRNAU1AP, TRIM58, SACK1D, TLCD4, GSTO1, EIF4EBP1,
LRIG1, ASPSCR1, TMEM123, PXDN, NACC2, BOK, RAP2B, SPCS1, IL1RAP, TCEAL9, UHRF1, SLC20A2, ATP11B, NFATC2IP, EMP1, SAFB, C1orf174, CTF1, PRELID1, TTC31, EDA2R, FOXN3, NT5C3B, ORMDL1, TMEM11,
TRIM8, MEX3C, BCCIP, TAX1BP3, ARMC10, TGM1, SEMA3B, MBIP, EXOSC2, CCT2, VAPB, BUB3, FANCI, SOX18, EI24, FBXO2, BIN1, TWIST2, PYCR2, PSMD11, PDXK, CAPRIN1, ATP13A3, PKIB, HENMT1,
ZNF704, RRN3, KAT5, WDFY1, SNRPA1, HTR1D, ELOVL6, UCHL5, PIGU, ARL13B, TMEM248, SMIM13, DPP3, PCDHB16, PKNOX1, ZNF106, RARG, GNAI1, TWSG1, KXD1, LOXL2, TTC39C, GLMP, KRT15, PGM2,
GNS, MFSD2A, ZNF446, FASN, ATIC, SSH2, MRPS25, SH3BP4, ASS1, LAMB1, RASL10B, PRPF40B, HECW1, AKAP8, CKLF-CMTM1, FAF1, ZDHHC4, SEMA4C, HS2ST1, ASH2L, KLHL42, CPNE1, LRFN4, AASDHPPT, BEX2,
PRKAR1B, RBL1, COMMD10, PNN, BLOC1S5, CCDC62, ARHGAP11A, POLE2, WNK1, NPR2, VANGL1, COQ5, CCDC167, CCL3L1, ZNHIT3, WDFY3, SALL2, ISY1-RAB43, GNPDA2, AMPH, QTRT2, PPCS, BBX, NOG, PBX1,
ADD3, ZNF608, MRPL12, PSMD10, INO80C, ELFN2, ZNF644, VEGFC, ANTXR1, CDC5L, SPTLC1, CTNND1, MRPL37

Link: https://pubchem.ncbi.nlm.nih.gov/compound/9880847
